Gene list: Benzatropine
Species: Homo sapiens
Database: Enrichr library LINCS L1000 Chem Pert Consensus Sigs
Set type: genes differentially expressed after treatment with a drug or compound
Resource: https://maayanlab.cloud/sigcom-lincs/#/Download

Up-regulated or higher (248):
A2M, ABCA2, ABHD17A, ACTG2, ACTN1, ADAM9, ADGRA3, AGR2, AKAP8L, AKR1C3, APOB, ARL6IP5, ASPH, ATXN1, BPIFA1, BSG, BTBD2, CADM1, CAP2, CAPZB, CBX6, CCDC88A, CCN3, CCND2, CCR7,
CD209, CD70, CDC25B, CDH18, CDKN3, CFD, CHEK1, CIDEC, CKB, CKMT2, CLDN3, COL15A1, COL4A5, COL4A6, COL6A1, COL6A2, COQ8A, CPD, CPM, CSF1R, CTSC, CUX1, CXCL10, CXCL13, CYP27B1,
DAB2, DDHD2, DEFA5, DEPTOR, DES, DFFA, DMBT1, DMPK, DROSHA, DVL3, E2F2, E2F5, EGFL6, EIF4G1, EPB41L4B, EPHB2, F13A1, F3, FAM50A, FBLN1, FBN1, FBN2, FCGBP, FGB, FGG,
FHL1, FLNA, FOXA2, FOXF1, FOXG1, FUCA1, FUT8, FZD2, G6PD, GEM, GLS, GNA11, GNAS, GOLGA8A, GOLM1, GPC3, GPR171, GRK2, GSDME, HACD1, HIPK2, HMG20B, HMGCS1, HOPX, HSP90AA1,
HSPB6, IFI44L, IGFBP5, IKZF1, IL13RA2, IL2RB, IL32, INSIG1, IPO13, IRAK1, ITGA6, ITGB1BP1, ITGB2, JCHAIN, KDELR3, KLF9, LAMB1, LAMC1, LAPTM4B, LDB3, LDOC1, LGALS1, LGR5, LIMA1, LMNB2,
LMO4, LOX, LPIN1, LRP12, LRP5, LRRC17, LSS, LZTS3, MAGEA12, MAGEA3, MAGEA6, MAP2K2, MAPKAPK3, ME2, MECOM, MEIS2, MFSD12, MITF, MKNK1, MLF2, MMP2, MYO5C, NBPF10, NFE2, NFIB,
NISCH, NR2F1, NYNRIN, ODAM, OSBPL1A, PAFAH1B1, PAM, PCOLCE2, PCP4, PDZRN3, PEG10, PFKM, PFN2, PKM, PLA2G2A, PLAGL1, PLCB4, PLIN1, PLOD2, PLTP, PNMA1, POU2AF1, PPOX, PPP2R5E, PRKD3,
PTGIS, PTP4A3, RAB4A, RAD23A, RBPJ, REG1A, REG1B, REG3A, RHOBTB1, RHOQ, RNF130, RORA, RPN2, RRAGD, RTL8A, RTL8C, RUBCN, SCD, SCG5, SCNN1A, SETBP1, SFRP1, SFTPB, SGCE, SI,
SKP2, SLC2A5, SLC35F2, SLC6A8, SLCO4A1, SMYD3, SNRNP70, SNX7, SOBP, SOHLH2, SPATS2, SPINK1, SPON2, SQLE, SRC, SRPX, SRRM2, STK39, STUB1, STXBP6, SUB1, SUCLG1, TACC3, TBL1X, TFF3,
TGFBI, TIMP2, TMEM106C, TMEM259, TMPRSS3, TNFRSF9, TNNT1, TNS3, TPGS2, TPX2, TTC39A, TYRP1, UBAP2L, UBE2E3, UGCG, USP34, VPS72, VSIG4, WNK1, ZCCHC14, ZFP36L2, ZFYVE26, ZNF22

Down-regulated or lower (245):
PRRG1, BCL11B, KLHL2, HSBP1, SERPINB3, NELL2, PLAAT4, AEBP1, MAFF, BBOX1, CHD1, TSPAN13, ABCD3, STEAP1, NRIP3, SLC1A1, EIF1AY, CHST15, LBH, OPHN1, TSPYL5, PTEN, NNMT, ABHD6, SLC38A2,
TFAP2C, SARAF, PTX3, DNAJA1, MANSC1, MAP7, NAT1, RRP8, LEPROTL1, TM4SF1, COMP, SERINC5, ANXA10, TAGLN, CTH, CLU, OLFML2A, THBS1, TRIB2, SLC1A4, SCD5, KRT19, SNRPD3, VPS28, KYNU,
ICAM2, LTF, CYBA, NEFH, PDLIM4, DDX21, CP, CAV2, SERPINB9, KRT13, DNAJC12, PMEPA1, ZNF160, APOBEC3A, KLHL21, SERPINA5, MALL, PQBP1, STOM, PEG3, NANOG, PIP, THBD, CAV1, KRT17,
INHBA, CFI, PUF60, TSPAN7, CRIP1, SYBU, MGST2, FKBP1B, WEE1, CEACAM6, BGN, DUSP1, GCH1, SLC22A1, SLC35A5, NPY1R, CASP6, AKAP12, AZGP1, LY96, ACOX1, PELI1, CSTA, CYB5R2, ADIRF,
HOXD1, CD96, GJA1, FOSB, CTR9, AGTR1, CCN2, NTRK2, KRT6B, AMIGO2, CNIH4, CSRP1, CLCA4, ZBTB20, CASP10, AK5, ENPP1, FZD10, GTPBP8, TCF7, PRKACB, XPNPEP1, CXCL12, DHCR24, ITPRID2,
PYCARD, RNF38, HTATIP2, PXDN, COXFA4L2, PLPP3, SERPINB4, TMEM45A, PPP3CA, KIF5C, SPINT2, EFNB2, KRT6A, ANXA1, MT1M, FABP5, ABCG2, SYT1, KRT15, ID1, SELENOW, BHLHE41, CLINT1, GRAMD1C, DEGS1,
CRABP2, CRIP2, CDH1, SCUBE2, FZD7, OSTF1, DNAJB1, MDK, AQP3, FRZB, NVL, PER2, MAGED2, CEP57, APOC1, PDE4B, COX7A1, CD1E, CXADR, VNN1, SWAP70, TNFAIP6, NRN1, CSGALNACT1, ERG,
HMGB2, NEFM, SDC1, TNFSF10, FBXL12, FXYD3, TCIM, DENND5A, CYP4A11, SERPINA3, TINAGL1, EFNA1, LDB2, RGCC, CYP2A6, CRK, MARCKS, CNPY3, RPA3, CARHSP1, ZNF721, LXN, IGLL1, LY6D, ALCAM,
NR4A2, ZMYM2, OASL, PCTP, ARHGDIB, CNP, RCN1, LAMP5, TUT7, ZW10, CYP26A1, HMGA1, PHLDA1, VLDLR, MAFB, RCAN1, BEX4, LSM5, BCL10, USP6NL, SLC27A2, LY6E, MARCKSL1, KRT23, RAPGEF5,
SCGB2A2, S100A9, DYNLL1, DNAJB4, DKK3, UGT2B28, S100P, CLIC1, ERP29, RPS4Y1, ARHGAP29, EIF5A, DEFB1, TAC1, HBEGF, ELF3, ACADSB, RUFY3, CORO2A, ADD3
